Organism: Homo sapiens
Source: Harmonizome dataset Tahoe Therapeutics Tahoe 100M Perturbation Atlas
Set type: drug perturbation
Association: gene-drug perturbation associations by differential expression of gene following drug perturbation
Measurement: gene expression by RNA-seq

Increased expression (100):
CD55, NAMPT, GBE1, DSCAM, TRIO, EFNA5, TAF1D, BIRC6, ELL2, PITPNC1, ARIH1, HERC4, GOLGB1, PRELID2, ZC3HAV1, RUNX1, ITGA6, TBC1D22A, OGA, CTBP2, FNDC3B, ZCCHC7, COL5A2, RAB1A, RPL37,
UGCG, PRRC2C, GOLGA4, EPB41L3, FTL, PPP6R3, PUM2, ADAMTS6, PLCB1, ACBD3, CD109, SBF2, ASPH, RSRC1, ERBIN, RASA2, ABL2, STC1, GNPDA1, TBC1D5, SCFD1, GFPT1, SERPINE2, JMJD1C, FOXP1,
AKAP13, CXCL8, RBM39, FNIP1, MON2, SREK1, CCNL1, JAK1, AUTS2, PDLIM5, LCORL, TAS2R14, FAM13A, ESYT2, PRKCA, PICALM, TPM4, B2M, PM20D1, JARID2, RORA, CANX, ZFP36L1, UBE2D3, VAPA,
BNIP3L, PDE4D, TMSB4X, NBAS, RBPJ, CTNND1, KHDRBS3, RPLP1, MTREX, LAMC1, MT2A, MAP4K4, PABPC1, ANKRD11, FAF1, KIF5B, DOCK5, HOOK2, ACSL3, TOP1, PPP1R15A, SVIL, EHBP1, AGTPBP1, SYNCRIP

Decreased expression (100):
- GAPDH (glyceraldehyde-3-phosphate dehydrogenase)
- GPC6 (glypican 6)
- UBC (ubiquitin C)
- HSP90AA1 (heat shock protein 90 alpha family class A member 1)
- DST (dystonin)
- RPL23 (ribosomal protein L23)
- ANXA2 (annexin A2)
- PTMA (prothymosin alpha)
- ACTG1 (actin gamma 1)
- SLC2A3 (solute carrier family 2 member 3)
- LIMS1 (LIM zinc finger domain containing 1)
- CALM1 (calmodulin 1)
- ANKHD1 (ankyrin repeat and KH domain containing 1)
- NDRG1 (N-myc downstream regulated 1)
- ERBB2 (erb-b2 receptor tyrosine kinase 2)
- RPS3 (ribosomal protein S3)
- RTN4 (reticulon 4)
- RPS27A (ribosomal protein S27a)
- VMP1 (vacuole membrane protein 1)
- PKM (pyruvate kinase M1/2)
- SPARC (secreted protein acidic and cysteine rich)
- YWHAZ (tyrosine 3-monooxygenase/tryptophan 5-monooxygenase activation protein zeta)
- CD44 (CD44 molecule (IN blood group))
- VEZT (vezatin, adherens junctions transmembrane protein)
- NUP58 (nucleoporin 58)
- SMYD3 (SET and MYND domain containing 3)
- NAP1L1 (nucleosome assembly protein 1 like 1)
- TIMP3 (TIMP metallopeptidase inhibitor 3)
- ADAM9 (ADAM metallopeptidase domain 9)
- TMSB10 (thymosin beta 10)
- HSPA5 (heat shock protein family A (Hsp70) member 5)
- CD2AP (CD2 associated protein)
- ZBTB20 (zinc finger and BTB domain containing 20)
- MAML2 (mastermind like transcriptional coactivator 2)
- KDM3A (lysine demethylase 3A)
- VIM (vimentin)
- LDHA (lactate dehydrogenase A)
- MED13L (mediator complex subunit 13L)
- EIF2AK2 (eukaryotic translation initiation factor 2 alpha kinase 2)
- HIPK3 (homeodomain interacting protein kinase 3)
- SLC5A3 (solute carrier family 5 member 3)
- RPL35A (ribosomal protein L35a)
- POLR2A (RNA polymerase II subunit A)
- IMMP2L (inner mitochondrial membrane peptidase subunit 2)
- STAT1 (signal transducer and activator of transcription 1)
- NEK7 (NIMA related kinase 7)
- KAZN (kazrin, periplakin interacting protein)
- ACTN4 (actinin alpha 4)
- DDX17 (DEAD-box helicase 17)
- ROBO1 (roundabout guidance receptor 1)
- AGO3 (argonaute RISC catalytic component 3)
- UBR5 (ubiquitin protein ligase E3 component n-recognin 5)
- SWAP70 (switching B cell complex subunit SWAP70)
- ACTN1 (actinin alpha 1)
- GULP1 (GULP PTB domain containing engulfment adaptor 1)
- FYN (FYN proto-oncogene, Src family tyrosine kinase)
- RIOK3 (RIO kinase 3)
- RBM25 (RNA binding motif protein 25)
- P4HA1 (prolyl 4-hydroxylase subunit alpha 1)
- TMTC2 (transmembrane O-mannosyltransferase targeting cadherins 2)
- SEMA3A (semaphorin 3A)
- NFAT5 (nuclear factor of activated T cells 5)
- PPFIBP1 (PPFIB scaffold protein 1)
- ITGB1 (integrin subunit beta 1)
- RB1CC1 (RB1 inducible coiled-coil 1)
- HNRNPA2B1 (heterogeneous nuclear ribonucleoprotein A2/B1)
- TSC22D2 (TSC22 domain family member 2)
- ACTR2 (actin related protein 2)
- PTPRG (protein tyrosine phosphatase receptor type G)
- NALF1 (NALCN channel auxiliary factor 1)
- CCNY (cyclin Y)
- MYO6 (myosin VI)
- ARHGEF12 (Rho guanine nucleotide exchange factor 12)
- RPS8 (ribosomal protein S8)
- ANKRD10 (ankyrin repeat domain 10)
- PSD3 (pleckstrin and Sec7 domain containing 3)
- CCND1 (cyclin D1)
- ROBO2 (roundabout guidance receptor 2)
- PRKDC (protein kinase, DNA-activated, catalytic subunit)
- RBBP6 (RB binding protein 6, ubiquitin ligase)
- NCOA1 (nuclear receptor coactivator 1)
- STAU1 (staufen double-stranded RNA binding protein 1)
- MAP4 (microtubule associated protein 4)
- CUL5 (cullin 5)
- DENND4C (DENN domain containing 4C)
- TRPS1 (transcriptional repressor GATA binding 1)
- RPLP0 (ribosomal protein lateral stalk subunit P0)
- SBNO1 (strawberry notch homolog 1)
- RPL5 (ribosomal protein L5)
- GNAS (GNAS complex locus)
- LRCH3 (leucine rich repeats and calponin homology domain containing 3)
- RLF (RLF zinc finger)
- CTNNA1 (catenin alpha 1)
- ELOF1 (elongation factor 1)
- MYO9A (myosin IXA)
- LRBA (LPS responsive beige-like anchor protein)
- MED13 (mediator complex subunit 13)
- PGK1 (phosphoglycerate kinase 1)
- P4HB (prolyl 4-hydroxylase subunit beta)
- PTPN14 (protein tyrosine phosphatase non-receptor type 14)

Set: Artemether_NCI-H596
Artemether perturbation in NCI-H596 cell line (Tahoe Therapeutics)
